Organism: Homo sapiens
Source: Enrichr library HDSigDB Human 2021
Set type: gene signatures collected for Huntington's disease research
Resource: https://www.hdinhd.org/

Genes (874):
A2M, AAMDC, ABCC3, ABCC5, ABCD1, ABCG1, ABHD12, ABHD16A, ABHD8, ABI3, ABR, ABTB1, ACADVL, ACCS, ACOT9, ACP2, ACP5, ADA, ADAM15, ADAMTSL4, ADAP1, ADAP2, ADCK5, ADCY4, ADHFE1,
ADK, ADORA2B, ADORA3, AGAP3, AGRP, AHNAK, AK1, AKR1A1, ALDH16A1, ALDH3B1, ALG3, ALOX15B, ALOX5, ALYREF, AMT, AMY1A, AMY1B, AMY1C, AMY2A, AMY2B, ANG, ANKHD1, ANKHD1-EIF4EBP3, ANKRD33, ANKRD44,
ANO10, ANO6, ANPEP, ANXA2, ANXA2P2, ANXA5, AOC1, AP2M1, AP2S1, APBB3, APH1B, APLP2, APOBR, APOC1, ARFGAP2, ARHGAP10, ARHGAP26, ARHGAP27, ARHGAP30, ARHGAP33, ARHGAP4, ARHGEF11, ARHGEF2, ARID3A, ARMCX3,
ARPC4, ARRB1, ARSB, ASAH1, ASCC2, ASCL2, ASGR1, ASGR2, ASPSCR1, ASRGL1, ATG16L2, ATG7, ATOX1, ATP13A1, ATP6AP1, ATP6V0A1, ATP6V0B, ATP6V0C, ATP6V0D1, ATP6V1D, ATP6V1F, AVPI1, AXL, B3GNT8, B4GALT7,
BAG6, BASP1, BCAP31, BCKDK, BCL2L2, BEST1, BLVRA, BMF, BMP2K, BRAT1, BRI3, BRICD5, BSCL2, C1QTNF6, C2, C3, C5AR1, CACNA2D3, CACNA2D4, CALML4, CAMK1, CAPG, CAPN3, CARD19, CARD9,
CAT, CAVIN3, CBR1, CCDC106, CCDC24, CCDC9B, CCR1, CCS, CD14, CD163, CD300A, CD300C, CD300LF, CD33, CD36, CD4, CD63, CD68, CD84, CD86, CD9, CD99, CDC42EP4, CDH23, CDK5RAP3,
CEBPD, CELF6, CES4A, CFAP46, CFD, CFP, CHST13, CHST7, CHURC1-FNTB, CIMAP1B, CINP, CLCN7, CLDN15, CLDN23, CLEC11A, CLEC1A, CLEC3B, CLEC7A, CLIP2, CLMN, COG1, COLEC12, COMT, COPG1, CORO1B,
CPNE8, CPQ, CPSF1, CRACDL, CRAT, CREG1, CRTAP, CRYBB1, CSAD, CSF1R, CSF3R, CSTB, CSTF3, CTNNA1, CTNS, CTSA, CTSD, CTSL, CTSV, CUEDC1, CYBA, CYFIP1, CYGB, CYP2S1, CYREN,
CYRIA, CYSLTR1, CYSTM1, CYTH4, DAB2, DAGLA, DAGLB, DAPK1, DCXR, DDAH2, DDRGK1, DDX27, DDX41, DEDD2, DEF8, DENND1C, DENND6B, DGAT1, DGCR6, DGCR6L, DHDH, DHRS9, DHX58, DMXL2, DNAJB12,
DNASE2, DOK2, DOK3, DPEP2, DPM3, DPP7, DRC10, DUSP23, DUSP3, DYNLRB1, E4F1, EDEM2, EEF1AKMT3, EEPD1, EFEMP2, EHD4, EIF2AK1, EIF5A, EIF5AL1, ELF4, EMILIN2, EML3, EMP1, ENO3, ENTPD1,
EPAS1, EPB41L3, EPDR1, EPHB2, EPN1, ERGIC3, EVA1B, EVI5L, FAAH, FAAP100, FADS3, FAH, FAM13A, FAM156A, FAM156B, FAM193B, FAM20C, FAM234A, FAM3A, FAM50A, FARP1, FCGRT, FDXR, FES, FGFR2,
FGR, FIG4, FLAD1, FLCN, FMNL2, FNTB, FPR2, FPR3, FRS3, FUCA1, FXYD6, FXYD6P3, FZD2, FZD9, G6PC3, GAA, GAB2, GAB3, GAB4, GABBR1, GAL3ST4, GALC, GALK1, GALT, GAS6,
GAS7, GBGT1, GCHFR, GDE1, GGA1, GLB1, GLIPR1, GLMP, GM2A, GMPPA, GMPR, GNAQ, GNB4, GNG11, GNPDA1, GORASP1, GPBAR1, GPNMB, GPR137B, GPR162, GPR35, GPX1, GRN, GSDME, GTPBP2,
GUSB, HAGH, HAGHL, HAMP, HAVCR2, HDAC11, HECTD3, HESX1, HEXB, HEXD, HGH1, HGS, HK3, HLA-DMA, HLA-DMB, HMGCL, HMOX1, HNMT, HOMER3, HPS3, HRH1, HS1BP3, HS3ST2, HSD17B14, HSD17B4,
HSPBAP1, ID2, ID3, IDH1, IER5L, IFFO1, IFI27, IFI27L1, IFI27L2, IFI30, IFIT1, IFIT1B, IFITM2, IFITM3, IFT122, IGF2BP2, IGFLR1, IL10, IL10RB, IMPDH1, IQGAP2, IRF7, ITGA5, ITGB5, ITSN1,
JAML, JMJD7-PLA2G4B, JUP, KAT2A, KCNJ5, KCNMA1, KCNMB1, KIFC2, KMT5C, LACC1, LAIR1, LAIR2, LAMB2, LEP, LGALS1, LGALS2, LGALS3, LGALS9, LGALS9B, LGALS9C, LGMN, LILRA1, LILRA2, LILRA3, LILRA4,
LILRA5, LILRA6, LILRB1, LILRB2, LILRB5, LMNA, LOXL3, LPAR6, LRCH4, LRMDA, LRPAP1, LRRC25, LRRC28, LRRC3, LRRC45, LRSAM1, LST1, LTB4R, LTBR, LTC4S, LTK, LY86, LYL1, LZTR1, MACROH2A1,
MAFB, MAMDC4, MAN1B1, MANBA, MAP3K3, MAP3K6, MAPK13, MARCHF1, MARCHF2, MARCO, MBD6, MCOLN1, MED25, MED8, MERTK, METRNL, METTL27, MGAT1, MGLL, MICAL1, MIF4GD, MIR22HG, MITF, MLKL, MLPH,
MMP19, MNDA, MOB3A, MPP1, MROH7, MRPS25, MS4A14, MS4A4A, MS4A4E, MS4A6A, MS4A6E, MS4A7, MSR1, MVB12A, MYO18A, MYO1F, MYO5A, MYO7A, MYO9B, NADK, NADSYN1, NAGK, NAGLU, NAPRT, NAT8,
NAT8B, NCF2, NCF4, NCSTN, NEU1, NIBAN2, NINJ1, NISCH, NLRC4, NLRP3, NOAZFP, NOD2, NOX3, NOXA1, NPC1, NPEPL1, NPL, NR1H3, NRBP2, NREP, NRP1, NRROS, NSMCE1, NSUN5, NSUN5P2,
NTAN1, NUBP1, NUDT14, NUDT16, NUDT16L2P, NUPR1, OAS1, OGFRL1, OLFML2B, OLIG1, OPLAH, ORAI3, OSBPL1A, OSBPL7, OSGIN1, P2RX4, P2RY6, P3H1, P4HA2, PACS2, PACSIN1, PAK1, PAQR4, PARP10, PARVG,
PAX8, PCBD1, PCED1A, PDGFRL, PDIA6, PDLIM7, PDPN, PECAM1, PEPD, PEX10, PEX11G, PFKFB4, PHACTR1, PHYH, PI4K2A, PIDD1, PIGP, PIGQ, PILRB, PIWIL2, PKD2L1, PKIB, PLA2G15, PLA2G4B, PLAU,
PLAUR, PLBD2, PLCB2, PLD3, PLEKHB2, PLEKHO1, PLEKHO2, PLOD1, PLXNA3, PMFBP1, PMP22, PNKD, PNMA3, PNPLA7, POMT1, PON2, POP5, POR, PPARG, PPDPF, PPFIBP2, PPM1M, PPP1R15A, PRAM1, PRKCD,
PSAP, PTCD1, PTMS, PTPRO, PTRH1, PTTG1IP, PYCARD, PYGB, PYGL, PYHIN1, QKI, RAB20, RAB24, RAB31, RAB32, RAB3IL1, RAB4B, RAPGEF1, RASAL1, RASSF4, RASSF7, RB1, RBM43, RBMS2, RBP1,
RBP7, RCN3, RENBP, RGL2, RGS12, RILP, RIN2, RIPK3, RNASE1, RNASE4, RNASE6, RNASEK, RNF123, RNF13, RNF130, RNF135, RNF166, RNH1, RNPEP, ROBO3, RPGRIP1, RPN2, RPP21, RPS6KA2, RRAGD,
RRAS, RRBP1, RSPH3, RSRP1, RTN4R, RUSF1, RXRA, SAMD4A, SAT1, SCAMP2, SCARB1, SCNM1, SCO2, SCPEP1, SDS, SDSL, SELENOO, SEMA4A, SEMA6B, SERPINB6, SERPINF1, SERPINF2, SFXN3, SGPL1, SGSH,
SH3TC1, SHARPIN, SHB, SHFL, SHKBP1, SIGIRR, SIGLEC1, SIGLEC24P, SIGLEC6, SIGLECL1, SIL1, SIPA1, SIPA1L2, SIRPB1, SIRPG, SLC11A1, SLC11A2, SLC12A9, SLC15A3, SLC22A16, SLC23A2, SLC25A19, SLC25A34, SLC26A11, SLC26A6,
SLC27A1, SLC27A3, SLC29A3, SLC2A8, SLC2A9, SLC33A2, SLC35A2, SLC35F6, SLC36A1, SLC37A2, SLC37A4, SLC38A10, SLC38A6, SLC38A7, SLC39A11, SLC43A2, SLC47A1, SLC47A2, SLC48A1, SLC49A3, SLC52A1, SLC52A2, SLC67A1, SLC68A1, SLC6A6,
SLC7A7, SLC7A8, SLC8B1, SLX1A, SLX1B, SMAD6, SMARCD3, SMOX, SMPDL3A, SMUG1, SNAPC2, SNCA, SNHG11, SNX11, SNX24, SNX33, SNX8, SORBS3, SPATA20, SPATC1L, SPIRE1, SPNS1, SPSB3, SRPX, SSC4D,
SSH3, ST3GAL6, ST6GALNAC2, STAB1, STARD5, STARD8, STK25, STMN3, STRADA, STRN4, STX3, STXBP2, SULT1A1, SULT1A2, SULT1A3, SULT1A4, SUOX, SUSD1, SYNE4, TAGLN, TARBP2, TBC1D2, TBC1D22A, TBC1D9B, TBXAS1,
TCEAL9, TCF25, TCF4, TCIRG1, TCN2, TENT5A, TEX264, TFEB, TFPT, THEM6, TIMM17B, TIMP1, TIMP2, TLR4, TLR5, TM6SF1, TMBIM1, TMC6, TMEM115, TMEM120A, TMEM138, TMEM143, TMEM144, TMEM163, TMEM175,
TMEM205, TMEM219, TMEM234, TMEM255B, TMEM268, TMEM37, TMEM51, TMEM86A, TMEM9, TMSB10, TNFAIP2, TNFRSF1A, TNFRSF1B, TNFRSF21, TNFSF13, TNK2, TNNI2, TNS1, TOP3B, TOR1B, TP53I13, TPCN1, TPCN2, TPD52L2, TPM2,
TPRA1, TRABD, TREM2, TRERF1, TRIM14, TRIM3, TRIM47, TRIM65, TRIOBP, TRIP6, TRMT1, TRPM4, TRPV4, TSC22D3, TSPAN32, TSPAN4, TSPO, TST, TTC21A, TTC23, TTYH2, TTYH3, TUBG2, TXNRD2, TYK2,
TYMP, TYROBP, UBA7, UBXN6, UGGT2, UNC13B, UROS, USF1, VAC14, VASH1, VAT1, VAV2, VEGFB, VKORC1, VMP1, VPS16, VPS28, WASHC2A, WASHC2C, WDFY2, WDR13, WDR81, WDR91, WIPI1, WNT10B,
XCL1, XCL2, YIF1B, YIPF3, ZBTB40, ZBTB46, ZBTB48, ZDHHC7, ZEB2, ZFHX3, ZG16B, ZGPAT, ZMIZ1, ZMYND10, ZMYND15, ZNF185, ZNF205, ZNF385A, ZNF438, ZNF467, ZNF503, ZNF513, ZP3, ZYX

Gene set: Genes Up-Regulated In HDACi-9b Treated PBMCs From Friedreich Ataxia Patients Vs Controls GSE30933
Study: GSE30933
